Organism: Homo sapiens
Source: Enrichr library LINCS L1000 Chem Pert
Set type: genes differentially expressed after treatment with a drug or compound
Resource: https://clue.io/

Up-regulated or higher (87):
- DNAI2 (dynein axonemal intermediate chain 2)
- APOC4 (apolipoprotein C4)
- NR0B1 (nuclear receptor subfamily 0 group B member 1)
- CACNA1D (calcium voltage-gated channel subunit alpha1 D)
- CDK13 (cyclin dependent kinase 13)
- APOE (apolipoprotein E)
- CLDND1 (claudin domain containing 1)
- MSH6 (mutS homolog 6)
- ADAP1 (ArfGAP with dual PH domains 1)
- AKR7A3 (aldo-keto reductase family 7 member A3)
- CRK (CRK proto-oncogene, adaptor protein)
- CDH3 (cadherin 3)
- PTK2B (protein tyrosine kinase 2 beta)
- FAM53C (family with sequence similarity 53 member C)
- PMAIP1 (phorbol-12-myristate-13-acetate-induced protein 1)
- SMC1A (structural maintenance of chromosomes 1A)
- BATF (basic leucine zipper ATF-like transcription factor)
- ENPP1 (ectonucleotide pyrophosphatase/phosphodiesterase 1)
- CLASP2 (cytoplasmic linker associated protein 2)
- HBB (hemoglobin subunit beta)
- HUS1 (HUS1 checkpoint clamp component)
- EIF5 (eukaryotic translation initiation factor 5)
- KLHL27 (kelch like family member 27)
- XPNPEP3 (X-prolyl aminopeptidase 3)
- CBFA2T2 (CBFA2/RUNX1 partner transcriptional co-repressor 2)
- AOX1 (aldehyde oxidase 1)
- GBE1 (1,4-alpha-glucan branching enzyme 1)
- FERMT2 (FERM domain containing kindlin 2)
- CA12 (carbonic anhydrase 12)
- CDK4 (cyclin dependent kinase 4)
- ZC3H13 (zinc finger CCCH-type containing 13)
- AKAP9 (A-kinase anchoring protein 9)
- GMNN (geminin DNA replication inhibitor)
- CHRDL1 (chordin like 1)
- CTF1 (cardiotrophin 1)
- CLPX (caseinolytic mitochondrial matrix peptidase chaperone subunit X)
- DPT (dermatopontin)
- C6orf62 (chromosome 6 open reading frame 62)
- CDC14B (cell division cycle 14B)
- CCDC144A (coiled-coil domain containing 144A)
- DNAJC9 (DnaJ heat shock protein family (Hsp40) member C9)
- IGF1R (insulin like growth factor 1 receptor)
- HHLA1 (HHLA1 neighbor of OC90)
- PLSCR2 (phospholipid scramblase 2)
- ESRP1 (epithelial splicing regulatory protein 1)
- HEXB (hexosaminidase subunit beta)
- FBXO24 (F-box protein 24)
- CDK2AP1 (cyclin dependent kinase 2 associated protein 1)
- ABCA6 (ATP binding cassette subfamily A member 6)
- PLA2G2E (phospholipase A2 group IIE)
- CDK2 (cyclin dependent kinase 2)
- ELP4 (elongator acetyltransferase complex subunit 4)
- NRF1 (nuclear respiratory factor 1)
- NOTCH1 (notch receptor 1)
- ASGR2 (asialoglycoprotein receptor 2)
- NRXN2 (neurexin 2)
- DTL (denticleless E3 ubiquitin protein ligase adapter)
- ALOX5AP (arachidonate 5-lipoxygenase activating protein)
- GUCY1B2 (guanylate cyclase 1 soluble subunit beta 2 (pseudogene))
- ARHGAP33 (Rho GTPase activating protein 33)
- GNB1 (G protein subunit beta 1)
- GNB5 (G protein subunit beta 5)
- ARHGAP28 (Rho GTPase activating protein 28)
- CLEC10A (C-type lectin domain containing 10A)
- KAZN (kazrin, periplakin interacting protein)
- MICOS10P1 (MICOS10 pseudogene 1)
- CRB1 (crumbs cell polarity complex component 1)
- CACYBP (calcyclin binding protein)
- STK10 (serine/threonine kinase 10)
- DGCR6L (DiGeorge syndrome critical region gene 6 like)
- PGAM1 (phosphoglycerate mutase 1)
- PLS1 (plastin 1)
- ARID4B (AT-rich interaction domain 4B)
- GTF3C1 (general transcription factor IIIC subunit 1)
- FRS2 (fibroblast growth factor receptor substrate 2)
- DSG2 (desmoglein 2)
- EP400 (E1A binding protein p400)
- DDX18 (DEAD-box helicase 18)
- NR0B2 (nuclear receptor subfamily 0 group B member 2)
- NAXD (NAD(P)HX dehydratase)
- RPL39L (ribosomal protein L39 like)
- ANK1 (ankyrin 1)
- IPPK (inositol-pentakisphosphate 2-kinase)
- BRCA2 (BRCA2 DNA repair associated)
- CPSF7 (cleavage and polyadenylation specific factor 7)
- IFT122 (intraflagellar transport 122)
- BTF3P11 (basic transcription factor 3 pseudogene 11)

Down-regulated or lower (45):
ABCD3, ADAM18, ADCY2, AKT1, AP3D1, ARFIP2, ARID5B, CALML5, CATSPERG, CDK19, CDKN2D, CENPS, CHD7, CLDN7, COL8A1, COLGALT2, CTBS, CTDP1, CTDSP1, CTNNA1, CYLD, DHRS2, EIF4A1, FBXO9, GK2,
GRIN2C, HAVCR1, HHEX, IPO9, ISL1, ITGB3BP, KCND2, KCTD5, KLHL21, MCUR1, NR4A3, PPFIBP2, RETREG2, SMYD3, SPDL1, STAMBP, URI1, XBP1, ZNF821, ZNF83

Gene list: CPC001 HA1E 24H-nnc 05-2090 hydrochloride-10.0
